Organism: Homo sapiens
Source: Enrichr library LINCS L1000 Chem Pert
Set type: genes differentially expressed after treatment with a drug or compound
Resource: https://clue.io/

Up-regulated or higher (55):
MYCBP2, AHCYL2, CAPN9, RPS6KB1, PPP6R1, ZNF586, PRY, CAPNS1, APOBEC3A, CALCRL, MOG, HTR3A, LOX, CAPRIN1, MAU2, EPS8, PCLAF, RB1, NRG1, PVR, CHAC1, PNLIPRP2, FAM234B, GOLGA2, RELB,
KRT31, CDC42, EID1, PGAM1, ATP6V0E1, FUBP1, KAT7, MELK, IMPG1, HFE, PVALB, CEP104, ATN1, ITPR1, NFE2L2, KHDRBS3, P2RY13, VPS26C, ITIH3, APOBEC3B, BAZ2A, CSH1, PGRMC1, EML3, HSPH1,
AGRN, KCNK7, PROM1, BSPRY, PMS2P5

Down-regulated or lower (48):
ABCF3 ACAA2 AGPAT1 ALDH9A1 ALDOA AP1M2 APOOL ASF1A BDH2 BEX4 BIRC3 BMP2K C14orf93 CASKIN2 CCHCR1 CCL18 CCNC CEND1 CLCA1 CLEC1B CMAS CRIM1 CTBS CYCS DLGAP4
DPT DYRK1B EDA2R EDDM3B ELAVL4 ELK4 EPB41L1 EPS8L1 EPS8L2 GPC4 HCG4B HMOX1 IDE NMT1 NR3C1 PDE4DIP PHKA1 PLOD3 SLC2A6 SPDL1 TIPARP USP15 WSB2

Gene set: CPC019 MCF7 6H-BRD-K45735142-10.0
